A549 MESNA 100NM 24H
Homo sapiens, Enrichr library Sciplex Drug Perturbation Signatures 2025

Set type: genes differentially expressed after treatment with a drug or compound
Resource: https://jaspar.elixir.no/

Up-regulated or higher (498):
AARS1, ABHD17B, ABL2, ACAP2, ACSL3, ACTN4, ADAM10, ADAR, ADIPOR2, ADNP, AEBP2, AGTPBP1, AHCTF1, AHNAK, AHNAK2, AKAP1, AKAP12, AKR1B1, AKR1B10, AKR1C3, ALDH1A1, ALDH3A1, ALDH3A2, ALDH3B1, ANKRD12,
ANKRD13D, ANKRD17, ANKRD28, ANLN, ANP32A, ANTXR1, ANXA1, ANXA11, ANXA2, AOPEP, AP1M2, APLP2, ARB2A, ARHGAP12, ARHGAP21, ARHGAP24, ARID1A, ARL6IP1, ARMH3, ASPM, ATAD2, ATP5F1E, ATRAID, B4GALT5, BASP1,
BAZ1B, BCLAF1, BOD1L1, BRAF, BTN3A3, C2CD3, CACNA2D1, CACUL1, CAPZB, CARM1, CAVIN1, CCDC88A, CCDC97, CCNF, CCNT1, CCNT2, CCT3, CCT7, CD151, CD63, CD81, CDK12, CDK5RAP2, CEACAM6, CEMIP2,
CENPB, CENPE, CENPF, CHCHD3, CHD4, CHRNA5, CKAP4, CLCN3, CLEC16A, CLPTM1, CLPX, CLU, CMIP, CMTM4, CNIH1, CNKSR3, CNOT11, CNTN1, COX4I1, CPSF6, CREBBP, CRIM1, CSE1L, CTNND1, CUEDC1,
CXXC1, CYRIB, DBF4B, DCAF12, DCAF7, DCAKD, DCLK2, DDOST, DDX11, DDX24, DDX56, DENND1A, DENND4B, DGKD, DIAPH3, DNAJC6, DNM1L, DNM2, DOCK7, DST, DSTN, DTNB, DZIP1, EEF1B2, EEF2,
EIF2S1, EIF3I, EIF4G3, EIF5AL1, EMSY, EPB41L4A, EPN2, EREG, ERGIC1, ERRFI1, EXOC6, EXTL3, EYA3, EZR, FAF1, FAF2, FAM169A, FAM91A1, FANCA, FANCI, FCHSD2, FGA, FKBP10, FKBP4, FLII,
FLNA, FLNB, FNBP4, FOXK2, FOXO3, FTH1, FTL, FTO, FYCO1, G3BP1, GALNT10, GAPDH, GATAD2B, GCLM, GEMIN5, GEN1, GGA3, GLG1, GNAQ, GNPDA1, GOLGA2, GOLGA4, GOLIM4, GOLM1, GPAA1,
GPHN, GPX2, GPX4, GRIN2B, GSK3B, GSPT1, GSR, GTF2A2, HADHA, HECW1, HERC4, HIF1A, HIPK3, HMGXB4, HNF1A, HNRNPU, HNRNPUL1, HSDL2, HSP90AA1, HSPBP1, HUWE1, IL18, ILF3, ISG20L2, ITCH,
ITFG1, ITGB1, JAK1, JMJD1C, KCNQ5, KDELR2, KIAA1671, KIF11, KIF14, KIF2A, KIF4A, KIF5B, KIFBP, KLHL5, KMT2A, KPNB1, KRT18, KRT7, KRT81, LAMA5, LARGE1, LARP4B, LCOR, LDHA, LIMCH1,
LMBR1, LOC112694756, LRP1B, LYN, MAP1B, MAP3K5, MAP4, MAP4K3, MAP4K5, MAP7, MAPK9, MARCHF7, MBTPS2, MCU, MDN1, MED27, MGST1, MIA3, MKI67, MPG, MRPL52, MRPS27, MSRB3, MUSK, MYH9,
MYL6, MYO10, MYO18A, MYO5C, NAE1, NAP1L1, NCAPD2, NCAPG, NCOA3, NEBL, NEDD9, NELFE, NF1, NFE2L1, NKTR, NMT1, NOTCH3, NOVA1, NQO1, NRCAM, NSD2, NT5C2, NUBP2, NUDT19, NUP153,
NUP88, OSBPL8, PABPC1, PACS1, PACSIN2, PANK2, PCM1, PCSK5, PCSK7, PDE4B, PDS5A, PDXK, PDZD2, PEX26, PFN1, PGRMC2, PIBF1, PIF1, PIGO, PIGU, PITPNC1, PKM, PKP4, PLCE1, PLEKHA6,
PLPP1, PM20D1, PMF1-BGLAP, PNPLA6, POTEF, PPFIA1, PPFIBP1, PPHLN1, PPM1B, PPP1R10, PPP2R5A, PPP3CA, PPP5C, PPTC7, PRAG1, PRKCE, PRKCI, PRKRIP1, PRPF40A, PRRC2B, PRUNE1, PSMA1, PSMA7, PSMB7, PSMD1,
PSME4, PTGES2, PTPN12, PTPN14, PTPRK, PTTG1IP, R3HDM2, RAB14, RAB2A, RAB33B, RABL6, RAD23B, RALGAPB, RAPGEF1, RASA2, RBFOX2, RBL1, RBM26, RBM47, RCL1, REST, RFX7, RHOT1, RNF149, RNF24,
ROCK1, ROCK2, RPAIN, RPL15, RPL19, RPL35, RPL37A, RPL4, RPLP0, RPLP1, RPS15, RPS15A, RPS24, RPS27, RPS4X, RPS6, RSL1D1, RSRC2, RTTN, S100A10, S100A6, SANBR, SCAF11, SCAI, SCAMP2,
SCAMP3, SCD, SEC14L1, SEMA3A, SEMA3C, SET, SLC16A1, SLC25A13, SLC25A17, SLC38A1, SLC39A6, SLC7A5, SLF2, SLIT3, SLMAP, SLX4IP, SMC3, SMC6, SMURF2, SNRNP70, SNRPA, SNU13, SON, SPG21, SPIDR,
SPINT2, SPOP, SPTAN1, SPTLC2, SRP72, SRSF10, SRSF2, STK35, STRBP, STX8, SUCLG2, SUPT5H, SURF4, SYNE2, SYT1, TACC1, TAF1D, TALDO1, TAOK1, TAX1BP1, TBC1D4, TBCE, TCERG1, TCF12, TEX2,
TGFBR3, TGIF1, THOC7, TIMM50, TKT, TLE1, TLE4, TLK1, TLN1, TM4SF20, TMEM120B, TMEM245, TMOD3, TMSB10, TNNT1, TNS3, TOP1, TOP2A, TP53, TPR, TRAM2, TRAPPC1, TRIP11, TRIR, TSC22D1,
TSKU, TSR1, TTC39B, TTC6, TTF1, TUBB, TUBB4B, TXN2, UBAP1, UBE2D2, UBE2Q2, UBE3A, UBE3B, UBQLN1, UBR1, UGDH, UGGT2, UGP2, UQCRQ, URB1, USP15, USP28, USP32, USP8, VEZF1,
VKORC1L1, VOPP1, VPS72, WDR33, WDR62, XRCC6, YBX1, YBX3, YEATS2, YME1L1, YWHAB, ZC3H18, ZC3H4, ZFAND5, ZFHX3, ZKSCAN1, ZNF148, ZNF169, ZNF532, ZNF594, ZNF668, ZNF800, ZNHIT6

Down-regulated or lower (500):
LMAN1, KANSL3, TGFBI, PKIG, SCN9A, CLASP2, IQGAP2, RPS8, SDCCAG8, FCGBP, STOM, RPL8, PIKFYVE, PRPF3, FBXL20, ZSWIM6, NAA50, ANXA4, DMXL2, CLIP4, TBC1D8, CYSTM1, CPNE8, TBL1XR1, PPP1R13B,
GCLC, ZNRF1, ETF1, SRFBP1, ENO1, ZNF721, PDE7A, GRK5, PCNX2, NCOR2, PPP2R5E, LRCH1, LARS2, CDC73, IFT74, LGR4, ZCCHC7, SRBD1, SERINC5, KANSL1, SHANK2, SIL1, OLA1, TET3, KCMF1,
ABHD2, NBEA, MIDEAS, SLC22A3, GCNT3, PHGDH, PTPRG, HDLBP, CPLANE1, DLG5, KHDC4, FBXW11, RNASE1, IGSF1, KIF13B, NMRAL1, ELMO1, H2AZ2, WDR82, PPME1, KIF18B, LSG1, DNAJC22, PLD5, NBAS,
RREB1, DHX57, PIAS1, ATP1B3, ERN1, MYLK, PPIG, HNRNPA2B1, RIN2, KMT5B, SAE1, MGLL, HECTD1, PDE8B, RPS18, TM7SF3, RSF1, QRICH1, TRPM7, IGF2BP3, RPS19, POC1B, ANKS3, ANKFY1, ATXN10,
SLC3A2, FGFR1, RPL21, RNF19A, ABCC3, RALY, CNTNAP3B, VRK2, RAB11FIP1, CHKA, SKP1, ASCC1, IER3, BCAS3, DROSHA, BIRC6, HELZ, CAMK1D, CDC27, NLN, AKT3, UNC13A, CENPP, ZCCHC10, WWOX,
TNRC6B, CAMKMT, HIBCH, STYXL1, MAML3, MDM4, SMG1, HLA-E, CLMN, HEATR5A, RDH11, FHIT, BCAS2, APP, RNF145, NPAS2, SFSWAP, PCED1B, MUC5B, CNNM2, THSD7A, LRRK1, FILIP1, UBE2O, ACTR2,
OSBPL9, AFF1, METTL16, DHRS3, PLCB4, PPP1R21, COG5, CRY1, COG4, TAOK3, DDX1, AHI1, BABAM2, PHF3, CFDP1, CDS2, EPB41L1, PLCH1, PPP1R12A, TRIP12, CP, GPC6, ADGRG6, THOC2, MAP2K5,
IPO7, RAPH1, CMTM8, POGZ, ARFGEF1, TTC28, VCP, DGKH, VDAC2, CNTLN, ZC3H3, PSME3IP1, MAP3K2, NUFIP2, MCM3AP, ZNRF3, RAB31, RABGAP1L, ZFAND6, SYNJ2, CDC25C, RPSA, ARHGAP32, BICC1, KDM5A,
DNAJC11, SHTN1, CSTPP1, FNDC3B, SH2D4A, PDE8A, GPATCH8, FOXO1, GATAD2A, CRTC3, STK39, TTF2, TMCO1, CLINT1, MPHOSPH9, RIOK3, TBX18, NSUN6, NCOR1, LRMDA, TXNDC11, UVRAG, PRELID2, RCOR1, FOXN2,
HECTD4, P3H4, TTC19, ZBTB20, HIP1, KIDINS220, SMARCC1, SIPA1L3, MAP3K20, ACACA, RASSF3, CADM2, TP63, ARPC2, LSM14A, NECTIN2, ASAP1, KYNU, YWHAQ, MLLT3, OPA3, EHMT1, RNASE12, PDE10A, SMAD2,
GMDS, PARD3B, BMP6, RPS21, RPS23, CD46, FBXW4, MIPOL1, ABCC4, FRAS1, KLF3, ERMP1, EML4, MTFMT, PICALM, UBE2R2, TOM1L2, MAPK14, PFKP, RGS17, WNK1, MAGI2, EAPP, UBXN7, WWP1,
CREM, MORF4L1, WSB1, TRIOBP, YAP1, TPD52, AMBRA1, RPL13A, NSD3, FOCAD, AKAP10, FAM13B, JPT1, KPNA6, TSPAN14, SOS1, KMT2E, UBL4A, ARIH1, UGGT1, PATJ, ASPH, GFM1, SLC12A2, PMM2,
GLIS3, INPP4B, PARP4, DUSP16, PLA2G4A, PPP1R9A, LRP5, ACTG1, INO80D, PTGR1, NCEH1, HM13, EEA1, GNB5, CFH, SLC25A43, UBE2K, DYM, SUPT6H, PALB2, OGA, INTS2, HIBADH, EPHX1, ADCY8,
VCAN, AUH, ARF4, CSTF3, DCAF6, SMU1, STXBP5, FN1, ANKRD26, CAPN7, PCDHB16, UBE2H, PER2, NFIB, OSBPL10, POLR2A, GAREM1, PAN3, GRB2, GTPBP4, WDFY3, KIF21A, BSG, DSCAM, FAM177A1,
PTRH2, RAD9A, TNFRSF21, BBX, EEF1D, FZR1, TPM4, DOCK8, ENAH, SEC31A, ARHGEF28, TUBD1, MSI2, NUMB, TENT2, XPO4, XRN2, ZNF207, NEMF, ARHGAP18, RBFOX3, ARHGAP26, NAPG, LRRFIP2, TPT1,
PCMTD1, COX8A, USP53, KIF13A, RRP1B, ZSWIM7, MAVS, SQSTM1, RPS14, RPH3AL, CUX1, ZFR, FRMD3, HSD17B10, RPS29, PDE3A, ESYT2, NFAT5, GPR39, PKN2, TCIRG1, LHFPL2, PARN, WDR44, MTUS1,
EHBP1, SPATA7, ZNF292, COA1, CYP24A1, EPS8, SYAP1, THSD4, INTS9, TAC4, ERC1, CPEB4, SNAP25, PDE1C, AUTS2, COX6B1, TRIO, RPS9, TEAD1, GPCPD1, UBR5, SRGAP1, EIF3A, TGFBR2, ST6GAL2,
RBM33, ARL15, DCBLD2, ANXA7, PPIB, BCLAF3, PGK1, FARS2, ZNF638, TFPI, LITAF, RNF217, HLCS, EXOC6B, TMEM156, SEL1L3, CNTNAP3, VPS35L, ATM, DNMBP, FAM222B, FGD6, PIGL, DIP2B, FBXO22,
CSGALNACT1, KDM3B, FMNL2, INTS6, NSMCE2, RPL28, PTK2, HSPA4, ASXL1, TPRG1, CLIP1, CCNI, SND1, ETFA, CA12, ARFGEF3, NPTN, RUFY2, PLEKHH2, MYO1E, LUC7L3, IMMP2L, NPEPPS, SRRM2, PROC,
EDN1, GOLM2, PSMD14, NFATC3, MBTD1, PAPPA, RUFY1, VEZT, ATP5F1C, NFIA, HOMER2, CD44, IGFBP3, COL4A5, GULP1, CAPN2, GPATCH2L, IGF1R, PIK3CB, SSH1, NUAK2, RAB11FIP3, RNF111, CELF1, FNDC3A
